FU-JMBII105B
Homo sapiens, Enrichr library LINCS L1000 Chem Pert Consensus Sigs

Set type: genes differentially expressed after treatment with a drug or compound
Resource: https://maayanlab.cloud/sigcom-lincs/#/Download

Up-regulated or higher (243):
ABCC5, ABHD4, ACADVL, ADAM28, AHSA1, AKR1B10, AKR1C1, AKR1C2, ALDH3A1, ALDH3B2, ALG8, AMDHD2, AQP3, ARHGAP26, ARMCX3, ATP2A3, BAG3, BCAS3, BCL11B, BCL6, BIN2, BLVRB, CA2, CALML3, CANT1,
CD300A, CD55, CD8A, CD99, CDC20, CDK2AP1, CDK6, CDR2L, CEBPB, CEMIP, CFB, CHI3L1, CHORDC1, CHP1, CKAP4, CLCA2, CLDN10, CLEC11A, CLGN, CLNS1A, CLTB, CNPY3, COL6A1, COL6A2, COL6A3,
CPVL, CREB3L1, CSF1R, CSF3R, CSTA, CSTB, CTTN, CX3CR1, CXCL1, CXCL5, CYP4F3, DACT1, DAPK1, DDX3Y, DHCR7, DHRS2, DNAJA1, DNAJB1, DSC3, DSP, DUSP2, ECM1, EFHD2, EIF1AY, ENG,
FANCL, FAP, FBXO9, FCER1G, FCGR3B, FCN1, FGR, FPR1, FYB1, FZD10, G6PD, GAB2, GABRE, GALNT1, GATA2, GCLM, GGA3, GNAS, GNLY, GSR, GZMH, HMG20B, HMOX1, HNRNPAB, HOXB13,
HSPA1A, HSPA5, HSPA6, HSPA8, HSPH1, IFI30, IKZF1, IL1RN, IL2RB, INSR, ITGAM, JMJD6, KCNAB2, KCNJ2, KDM5D, KIF20A, KLK10, KLK11, KLK6, KRT14, KRT16, KRT17, KRT5, KRT6A, KRT6B,
KYNU, LCN2, LCP2, LEF1, LOXL1, LTF, LY6D, LY6E, LYPD1, LYPD3, MAGED1, MAP2K2, MAST4, MCOLN1, ME1, MFSD12, MMP11, MMP9, MNDA, MS4A6A, MUC5B, MYLK, MZB1, NARS2, NEO1,
NID2, NKG7, NPDC1, NPIPA1, NPTXR, NQO1, NTS, ODAM, OGT, P2RY13, PAK1, PERP, PI3, PILRB, PKP1, PLBD1, PLXNC1, PLXND1, POLG2, PPIF, PPP2R5E, PRF1, PSCA, PTGDR, PTGES,
PWWP3A, PXDN, QPRT, RAB5IF, RAD23B, RARRES1, REEP5, RHCG, RNF167, RPS4Y1, RUNX3, RYR1, S100A12, S100A2, S100A7, S100A8, S100A9, S100P, SELL, SERPINA1, SERPINB2, SERPINB3, SERPINB4, SERPINB5, SERPINH1,
SFN, SH3BGRL3, SLC12A2, SLC16A6, SLC17A9, SLC23A2, SLC38A2, SLC38A6, SLC5A6, SLC7A11, SPINK5, SPRR1A, SPRR1B, SPRR2B, SPRR3, SQSTM1, SRC, SRPRA, STEAP1, STIP1, SUSD4, TBX3, TCN1, TENM4, TFF1,
TFRC, TGFBI, THAP12, TMPRSS4, TNFRSF1A, TNFSF4, TOP1, TOX3, TPBG, TRIM16, TRIM29, TRPV2, TXNRD1, TYMP, UGDH, USP9Y, WNT5A, ZFP36

Down-regulated or lower (246):
ANOS1, CPE, DLC1, LDB3, IGFBP5, RNASE1, GGT1, IFI6, RAB11FIP1, EDNRA, CCN1, PGAM1, AK4, PEG10, ARG2, MT1G, HERC5, ZBED2, ZCCHC24, COL14A1, NAV2, SMC1A, THBS4, ADIRF, AREG,
CRYBG1, CCL2, MATN2, TNS1, ACKR1, RCAN1, SMS, LDHB, PLS3, CFH, THBS1, ZBTB16, BTBD1, CRIP2, COL9A3, APOD, MT1H, TNNC1, CRYAB, EHD4, SCG2, PCK1, MXI1, RBM3, FRZB,
FXYD1, RBP4, S100A10, ARPP19, SFRP1, FBXO11, NFATC3, FBXL5, CNN1, LRIG1, FILIP1L, IFIT1, ID4, ATF3, TUBB6, TMEM243, PLLP, EFEMP1, DPYSL3, FAM107A, LITAF, TXNDC9, TUBB2A, FABP4, LGALS1,
SUCLG2, C7, EGR2, AZGP1, CLU, TFPI2, MT1M, ARHGAP29, SCRG1, SMARCA1, MT1E, MFAP5, FLRT3, GPX3, FZD5, CAV1, SDC2, PLPP1, FGFR1, NGRN, GAL, LPL, JAM2, NR3C1, APBB2,
CNN3, PPP1R3C, CFD, RAB2A, TUBB2B, NUAK1, CKB, VLDLR, IKBKB, UBE2N, HBB, MAOA, POP7, TNS3, EFNB2, CLP1, NEBL, MT1X, ITGA3, BTBD3, SYNPO, FOXO1, PDLIM3, CLEC3B, NEDD9,
FGFR3, SDC4, RGS2, VIM, WWTR1, ATP6V1D, SORBS1, AOC3, PTN, MGLL, TPO, RBM34, IGFBP2, YTHDF1, GJA1, EMCN, GPRC5B, TXNIP, MT1HL1, ACSL1, VAMP8, ISG15, DDHD2, SEMA3A, PPP1R2,
SYNM, NDRG1, NKX2-1, MTUS1, TSPAN12, SLC26A3, HMGCS2, TRAPPC2, RND3, PLN, APOLD1, CHRDL1, RBX1, MGP, RGS5, MCAM, ADGRL2, PFDN4, AKAP12, AHNAK2, CAPG, IGF1, DPT, SRI, PUDP,
IFIT3, LRRN3, PLK1, CSRP2, BIRC3, LMO3, VWF, SPARCL1, CDC42EP3, SHCBP1, CREB3L2, NUDT15, GRB14, FOLR1, VEGFA, MRTFB, CCNB2, CXCL14, ACOT9, CAVIN1, GUCY1A1, RFC2, NCAM1, RSL24D1, CADM1,
ARL4A, DMD, OGN, MT1F, PDCD4, CRIP1, NNMT, ADH1B, CAV2, MX1, CHMP5, CPA3, F3, FXYD6, CCL20, PLEKHF2, NIPSNAP2, HOPX, IGF2BP3, TES, ANXA3, FHL1, TNFSF10, BEX1, PDE8B,
RGCC, TGM2, ANXA1, KLF10, COL4A3, LSM5, NTAN1, CNOT4, AQP1, SPARC, FABP1, LHFPL6, PALLD, DDX60, LBH, VEZF1, RAB20, PXDC1, GSTM3, TKTL1, ABLIM1
